Gene set: FGFR3 GALANIN
Species: Homo sapiens
Database: Enrichr library LINCS L1000 Chem Pert Consensus Sigs
Set type: genes differentially expressed after treatment with a drug or compound
Resource: https://maayanlab.cloud/sigcom-lincs/#/Download

Up-regulated or higher (247):
CRIM1, ADH1B, S100A11, CD52, NPIPB3, BPIFA1, SST, MSRB2, GPX3, SLC6A14, PLPP3, SFRP1, TSPAN4, MUC5B, RRAS, PASK, FZD6, SVEP1, GABRP, ABHD4, TASOR2, LRRN3, RGS5, TENM3, GSTT1,
EGR3, AKAP8, EGR2, DIDO1, HOPX, TMEM41B, NR3C1, EEF1AKMT3, PTCH1, FOLR1, IKBKE, RNPS1, MSLN, LAMA2, PEG10, SEMA5A, DMD, FGF2, SERPINB7, SLIT2, TMT1A, HLA-DQA1, LGR4, KRT15, NEBL,
GRAMD2B, GCH1, EGR1, ID4, FABP7, DMTF1, FOXC1, FGF1, PTGER4, ZNF83, PTGES, PTGDS, PTPRM, PLK2, RECK, ROPN1B, ADGRL2, S100A2, TMEM47, TPD52L1, DCK, IGF2BP3, IFI44L, SORL1, CHI3L2,
TLE4, FBLN5, FABP4, SLC16A4, MFAP4, AKR1C3, LCK, HGF, DENND2D, SPRY2, ACSL1, PIK3IP1, CXCR5, F3, NFIB, CXCL2, LRRC17, TAGLN, SSPN, TNFAIP8, DKK3, ANOS1, TCTA, LTBP3, ABI1,
CX3CL1, GAS2, COL14A1, CDKN1C, ALDH1A1, CXCL14, FBN2, MAB21L1, TIMP1, IFIH1, JCHAIN, WFDC2, LPL, ISG15, BHLHE41, ME1, DCLRE1C, OPTN, PPP1R3C, CRABP1, KLF2, LHFPL6, SMPDL3A, GSTP1, ABCA3,
OXTR, HERC6, GATA3, ALAS1, PDZK1IP1, SULT1C2, ATP9A, LY6E, FCMR, SRD5A1, KRT14, SDR39U1, SLIT3, PRSS21, DZIP1, CFD, TMEM100, YTHDF1, ID1, CCL20, RRAS2, GPX4, COL21A1, TTC28, FRZB,
TRIB1, ELF5, CD81, TBX2, SOX11, SCG2, PELI1, OGFRL1, EVL, CYP1B1, CLEC3B, CCL21, UXS1, CD79A, NMT2, PTN, AMIGO2, RPS6KA2, CDH6, ECHDC3, NUPR1, KLHL21, IER2, PBLD, TRIM2,
TGFBR3, ANK2, TES, IFITM1, GALNT6, JMJD1C, PFKP, MOXD1, CTSC, ITGAV, AKR1C1, RPP38, TAGLN2, MYO6, ZNF573, AUTS2, BPGM, ADGRG1, USP11, RUFY3, CD27, TBL2, FMO2, RGCC, HDDC2,
LGALS3, SCAND1, PCMTD2, MEOX2, PCK2, UPK1B, CCN1, RGS13, PDE10A, ISG20, AQP3, SLC25A24, FBLN1, TMEM243, ITIH5, POU2AF1, CCNA1, AKR1B1, MAGI2, TRAF3IP2, PLAGL1, STC2, LTF, SDC4, RET,
FOS, DUSP2, ATM, FNBP1L, TUBB2A, CISD1, HEBP2, FRMD4A, CYB5R2, DIP2C, NOTCH3, NRP1, STK26, TSC22D3, S100A10, MOAP1, AKR1C2, SAMD4A, FOSB, EFEMP1, SERPINB5, MATN2

Down-regulated or lower (241):
PDZK1, COPS7A, CRK, MAGEA12, SERPINF1, SATB2, TST, SLC39A14, LST1, CDX2, SLC2A3, PDLIM3, E2F2, CHRM3, CLEC2B, NME1, TRIB2, CA2, SAMSN1, TRIB3, LAPTM5, HSPA1A, MPRIP, BFAR, TLK2,
MFHAS1, NMU, PKIG, LAMP5, TMEM14A, C1QB, DCT, FJX1, NCF2, AMMECR1, RBBP8, PLA2G7, LMNB1, JMJD6, LMO2, CEACAM1, FCER1G, HMG20B, APOA2, EFHD2, CADPS2, P4HTM, RRS1, TYRO3, ACAT2,
POLE2, UTP14A, MYB, ELAC2, HOXB6, PEG3, SELENOP, CD300A, UBE2G2, IGFBP2, ATP2A3, TSPAN6, PCCA, DHRS2, C2CD5, PCTP, PRKACB, MCM2, RCAN1, UGDH, NPTX2, PCSK6, DUSP5, GMPR, VDAC1,
NOP56, MSX1, PRUNE2, PDZRN3, ACSM3, GALNT12, CLGN, SH3BGRL, NPRL2, CKB, PDP1, TLN1, CALD1, CTSS, PRKAR2B, GJA1, NXF3, NEO1, HOXB13, RNF43, CYFIP1, RNF144A, NRGN, CX3CR1, SPON2,
CLDN1, MAOB, GPRC5A, GLA, CDC20, TNFSF10, SLC24A3, FGL2, CD74, CBS, RPS4Y1, ADORA2B, MS4A6A, CSRP1, ASRGL1, OLFM4, SLC44A4, CTBP2, F13A1, SLCO2B1, NOL11, APOD, RRAGA, HSD17B11, ANGPTL2,
MMP11, FCER1A, HHEX, MS4A12, SORD, PCDH7, CLCA4, TAF15, TPM4, TYMS, HPCAL1, IL6ST, ORC1, GAS1, FCGR2A, CREG1, EHF, VCAM1, DUOX2, RFX5, RAB33A, TMEM158, ITGB3BP, ALDH1B1, STAR,
RHOB, MMP8, TMSB15A, CCDC47, SHROOM2, RPA3, MCOLN1, CANT1, RBP1, AOPEP, MT1M, ETS2, CLDN3, CSF2RB, SCO2, FRS2, DUSP3, CUX2, TYMP, CEACAM6, ATP5ME, ASGR2, HOXB7, NRIP1, TYROBP,
TNNT1, CCNE2, TGFB1I1, SV2A, CD177, HPSE, NDUFA1, STC1, SERPINA1, MYCN, GREB1, CRISP3, VSNL1, CDC45, LCP2, PTMS, SLC12A7, PDE9A, CTSZ, FAM107A, HDGFL3, MAGEA3, FASN, PPID, FKBP4,
BEX1, CHMP6, GINS2, GSTO1, SERPINA5, GMNN, RRM2, AHSG, IMPDH2, IL10RB, VSIG4, ITGB3, PTTG1IP, TMEM176B, PCP4, LEF1, TCEAL9, APOBEC3B, TPST2, IFI16, ITGB1BP1, ATN1, SLC26A6, ETHE1, CPVL,
SCNN1A, SNX10, COG2, SLC27A2, DNAJA1, SCG5, BEX4, NFE2, MAGEA6, HSPA6, CHN2, CDS2, ERG, THEMIS2, BACE2, SLC1A1
